# ACAA1

Organism: Homo sapiens
Source: CM4AI KOLF21J CRISPRi Gene Perturbation Atlas, Harmonizome

Up-regulated genes (268):
ACE2, ADAM7, ALAS2, ALDH3A1, ALG10B, ALOX15, ALX1, ANKRD2, ANKRD55, APOF, AQP3, ARHGAP30, ARMCX5-GPRASP2, ATG9B, ATP6V1B2, ATP8B2, BACE1, BAIAP2L2, BCL2L15, BRAP, BTK, C10orf90, C17orf113, C3orf22, C8orf74,
CA1, CAPN9, CARD9, CASQ1, CATSPERD, CBX1, CBY1, CCDC9B, CCL26, CCN3, CCND3, CCNQ, CCR3, CCR6, CD22, CD300LF, CDK5R2, CELA3A, CEP19, CEPT1, CFHR3, CGB7, CHRFAM7A, CLIC6, CNOT12,
CROT, CRX, CSTL1, CTSF, CTSS, CXCL13, CYBC1, CYP26B1, DCAF8L2, DNAJC30, DRC1, DRD1, EFCAB9, EFNA3, EGR1, ELOB, ELOVL4, ENTPD8, ETV2, FABP1, FAM149A, FAM167A, FAM9B, FARSA, FBXO47,
FER1L6, FIBIN, FMO1, FXYD3, FZD1, GALNT15, GARIN1A, GATA6, GDPGP1, GFI1B, GGTA1, GLOD5, GOLGA8H, GPR149, GPR151, GRXCR2, H2BW2, HELZ2, HKDC1, HNF4A, HNRNPC, HOXD11, HSF4, HTR3E, HUS1B,
ICAM5, IGFL3, IL17REL, IL3RA, INAFM1, ITGAM, ITIH2, ITM2B, KCNA3, KCNA6, KIF26B, KLHDC1, KLHL10, KLHL33, KLK14, KRT15, LEMD3, LILRB3, LINC02798, LIPH, LITAF, LMO1, LMOD3, LRRC61, LRRD1,
LSM2, LTK, LYVE1, MAB21L1, MAMLD1, MATN2, MDC1, MED10, MGAM2, MMP3, MST1R, MUSK, MYOM2, NARF, NDUFB8, NPIPB7, NPIPB9, NPPC, NPR3, NUCB2, NUP188, NUPR1, NUTM2B, OAS3, ODAD1,
OR2AT4, OR2F1, OR2J3, OR5V1, OR9H1, OTOF, PAFAH1B3, PAGE4, PAQR7, PARD3, PARD6A, PARP10, PATE1, PCARE, PCBP2, PCDH8, PCDHA2, PCDHB1, PDCD6, PHF24, PKD2L1, PLA2G5, PLET1, POM121C, POU3F3,
PPAN, PRAP1, PROX2, PRSS21, PSORS1C1, PSPN, PTGDR2, RASGRF1, RBP4, RHEX, RIF1, RNASE1, RNASE6, ROM1, RUFY4, SAMD11, SARAF, SCN2B, SCX, SEC23B, SEPTIN12, SERPINA5, SERPINE1, SIAH3, SIRPD,
SIX2, SLC22A7, SLC26A4, SLC28A2, SLC2A2, SLC39A12, SLC46A2, SLC52A1, SLCO1C1, SMAD4, SMIM36, SMLR1, SNIP1, SNPH, SPARCL1, SPATS1, SPRR2F, STAMBP, STAP1, STARD3, STRIT1, SULT1A3, SUV39H1, TAS2R19, TBXA2R,
TEKT5, TEX101, TEX19, TEX2, TEX38, TIGAR, TIGD3, TLR5, TMC8, TMEM119, TMEM151A, TMEM154, TMEM185A, TMEM191B, TMEM191C, TMEM215, TMEM270, TPBGL, TREML1, TRIP12, TSPAN32, TSSK4, TTC22, TTLL2, TUBB1,
TUSC2, UCP1, UTS2R, VN1R1, VSIG10L2, VWA5B2, WDR97, WFDC13, WNK4, YPEL4, ZDHHC11B, ZIC4, ZNF132, ZNF146, ZNF436, ZNF550, ZNF768, ZNF99
